Organism: Homo sapiens
Source: Enrichr library LINCS L1000 Chem Pert
Set type: genes differentially expressed after treatment with a drug or compound
Resource: https://clue.io/

Up-regulated or higher (104):
- ABLIM1 (actin binding LIM protein 1)
- ADD3 (adducin 3)
- ALDOB (aldolase, fructose-bisphosphate B)
- ALDOC (aldolase, fructose-bisphosphate C)
- APLP2 (amyloid beta precursor like protein 2)
- ARPP19 (cAMP regulated phosphoprotein 19)
- ATF3 (activating transcription factor 3)
- BASP1 (brain abundant membrane attached signal protein 1)
- BEX1 (brain expressed X-linked 1)
- BEX3 (brain expressed X-linked 3)
- BSCL2 (BSCL2 lipid droplet biogenesis associated, seipin)
- CCN1 (cellular communication network factor 1)
- CD81 (CD81 molecule)
- CDKN1C (cyclin dependent kinase inhibitor 1C)
- CHI3L1 (chitinase 3 like 1)
- CHN1 (chimerin 1)
- CIRBP (cold inducible RNA binding protein)
- CLEC7A (C-type lectin domain containing 7A)
- CLIC5 (CLIC family member 5)
- CLU (clusterin)
- COTL1 (coactosin like F-actin binding protein 1)
- CTSL (cathepsin L)
- CXCL13 (C-X-C motif chemokine ligand 13)
- CYBRD1 (cytochrome b reductase 1)
- DNAJC6 (DnaJ heat shock protein family (Hsp40) member C6)
- DRAP1 (DR1 associated protein 1)
- DUSP1 (dual specificity phosphatase 1)
- DYNC1I1 (dynein cytoplasmic 1 intermediate chain 1)
- EPCAM (epithelial cell adhesion molecule)
- EPHX1 (epoxide hydrolase 1)
- FADS1 (fatty acid desaturase 1)
- FGF9 (fibroblast growth factor 9)
- FOLR1 (folate receptor alpha)
- FOS (Fos proto-oncogene, AP-1 transcription factor subunit)
- GAMT (guanidinoacetate N-methyltransferase)
- GFUS (GDP-L-fucose synthase)
- GRIA2 (glutamate ionotropic receptor AMPA type subunit 2)
- GSTA1 (glutathione S-transferase alpha 1)
- GYPC (glycophorin C (Gerbich blood group))
- HLA-DQA1 (major histocompatibility complex, class II, DQ alpha 1)
- IGFBP7 (insulin like growth factor binding protein 7)
- INSM1 (INSM transcriptional repressor 1)
- ISYNA1 (inositol-3-phosphate synthase 1)
- ITGA4 (integrin subunit alpha 4)
- LAGE3 (L antigen family member 3)
- LAMP3 (lysosome associated membrane protein 3)
- LAPTM4B (lysosomal protein transmembrane 4 beta)
- LIMS1 (LIM zinc finger domain containing 1)
- MAPK13 (mitogen-activated protein kinase 13)
- MEG3 (maternally expressed 3)
- MME (membrane metalloendopeptidase)
- MT1F (metallothionein 1F)
- MYL6B (myosin light chain 6B)
- NFIL3 (nuclear factor, interleukin 3 regulated)
- NMU (neuromedin U)
- NNMT (nicotinamide N-methyltransferase)
- NPIPB3 (nuclear pore complex interacting protein family member B3)
- NTS (neurotensin)
- OPHN1 (oligophrenin 1)
- PDGFRA (platelet derived growth factor receptor alpha)
- PDIA5 (protein disulfide isomerase family A member 5)
- PDK4 (pyruvate dehydrogenase kinase 4)
- PDZK1IP1 (PDZK1 interacting protein 1)
- PEG3 (paternally expressed 3)
- PFKM (phosphofructokinase, muscle)
- PLAAT4 (phospholipase A and acyltransferase 4)
- PRKAR2B (protein kinase cAMP-dependent type II regulatory subunit beta)
- PSPH (phosphoserine phosphatase)
- RAMP1 (receptor activity modifying protein 1)
- RBP1 (retinol binding protein 1)
- RGS1 (regulator of G protein signaling 1)
- RGS10 (regulator of G protein signaling 10)
- RGS4 (regulator of G protein signaling 4)
- RGS5 (regulator of G protein signaling 5)
- RHOBTB3 (Rho related BTB domain containing 3)
- RPS11 (ribosomal protein S11)
- RTN1 (reticulon 1)
- SAT1 (spermidine/spermine N1-acetyltransferase 1)
- SCG2 (secretogranin II)
- SDC2 (syndecan 2)
- SEL1L3 (SEL1L family member 3)
- SELENOP (selenoprotein P)
- SERPINA1 (serpin family A member 1)
- SERPINA5 (serpin family A member 5)
- SERPING1 (serpin family G member 1)
- SNAP25 (synaptosome associated protein 25)
- SNHG32 (small nucleolar RNA host gene 32)
- SPON1 (spondin 1)
- SPON2 (spondin 2)
- STXBP2 (syntaxin binding protein 2)
- TCEAL9 (transcription elongation factor A like 9)
- TCTA (T cell leukemia translocation altered)
- TDO2 (tryptophan 2,3-dioxygenase)
- THY1 (Thy-1 cell surface antigen)
- TMEM14B (transmembrane protein 14B)
- TMOD1 (tropomodulin 1)
- TMSB15A (thymosin beta 15A)
- TNNT1 (troponin T1, slow skeletal type)
- TRA2A (transformer 2 alpha homolog)
- TRIB2 (tribbles pseudokinase 2)
- TUBB2B (tubulin beta 2B class IIb)
- TWIST1 (twist family bHLH transcription factor 1)
- UCHL1 (ubiquitin C-terminal hydrolase L1)
- ZMYM2 (zinc finger MYM-type containing 2)

Down-regulated or lower (106):
ATP1B1, MET, GPX2, XBP1, TOP2A, SPINK1, ADGRG6, ADGRG1, HES1, EFNB2, TCN1, GNE, S100A8, KRT14, MARCKS, SPRR1B, RHCG, ASCC3, GEMIN4, GRWD1, TENT4A, AKAP1, CANT1, CRYBG1, DUSP5,
FZD7, HSPA1A, GSPT2, AKR1C2, HSPA8, CEBPA, MYO6, EIF4G1, SERPINB5, IPO7, AKR1C1, ERG, CX3CR1, SCEL, PPARG, DUSP7, SETX, TLE1, ERBB2, KIT, NUP62, FERMT1, KRT16, JMJD6, CEMIP2,
SHC1, CEACAM6, PIK3C2B, CD24, HK2, TOMM70, DNAJB1, INSIG1, S100A9, DOCK4, MSH6, CRK, SOX9, ZNF185, PIP4K2B, MYC, RPP38, TRIM29, LPAR6, TIPARP, LTF, RASA1, PPP1R3C, DUSP6, ID3,
MGAT2, SPRR1A, RGS2, COMP, SH3TC1, FGFBP1, UBE3C, ITGA6, IGL, GPRC5A, ADAM10, CA12, S100P, SORL1, PCNA, JCHAIN, SMG8, CD200, KRT6B, TGFBR2, IGHD, FCGBP, TNFRSF10B, CEACAM5, PRPF4,
MCM10, SPTBN1, SUV39H1, HBB, POLE2, HPGD

Gene set: LJP009 HT29 24H-ponatinib-10
